Organism: Homo sapiens
Source: Harmonizome dataset CM4AI KOLF21J CRISPRi Gene Perturbation Atlas
Set type: gene perturbation
Association: gene-gene perturbation associations by differential expression of gene A following perturbation of gene B
Measurement: gene expression by RNA-seq

Increased expression (307):
CD52, NRG4, TEX12, TMEM229B, KHDC3L, KCNJ15, SLC16A11, RAMP1, ARHGEF28, ACADS, GRIN3A, PF4, AQP5, EIF3CL, HCK, KCNH1, LIMS2, OR8D4, FAM43B, SUSD5, PRPH2, LRATD1, HLA-DRB1, RAMACL, MMP26,
AZIN2, LINC02798, SPMIP3, SLC5A8, CABCOCO1, ADRA2A, ITIH6, TMEM121B, HSPB2, TMPRSS11E, PPARG, CEND1, NGFR, ADTRP, IQCJ, ECEL1, TOMM20L, IGFL3, PEAR1, ZEB2, PRELP, SPINK1, MUC6, PKP1, SLC35G5,
UGT1A8, CORT, FETUB, TDRD1, RGPD1, KCNE2, CRIP2, MEIKIN, OC90, LGI3, NT5E, STOML1, OXT, FAM216B, IL2RB, CYP26A1, DRP2, BHLHE40, MANSC4, ASPG, GYPE, C19orf67, FCRL5, MID2, MYOM2,
PTGER2, TNIP3, LYNX1, RFPL2, FGFR3, TRPV3, SLC39A12, TREM2, SPATA31H1, SMIM36, TTLL13, MISP3, SPATS1, CES4A, HAO2, RAG1, SAPCD1, LAT, FKBP2, AANAT, SIM1, LOC122539214, TENT5C, CBLIF, ADAMTSL4-AS2,
AGA-DT, C1orf202, LOC124902436, GREP1, CFAP90, IQCN, JHY, CHCT1, SPMIP2, MINAR2, HJV, TMEM190, XKR3, SCRT2, CXCL17, PPP1R42, IRF8, STAR, DMP1, LBHD1, ANGPT4, ZNF517, SBK2, JOSD2, MYO7A,
CCDC92, TFEB, IAPP, MAGIX, NGEF, STAC3, FAM133A, OOSP2, IL1R1, PPM1M, RGS21, PRR18, CCK, SLC9A2, RNF113B, FAM167A, JCHAIN, TGM2, FADS6, CNTD1, PDZRN4, IFI16, EMILIN1, MZB1, DAPL1,
CER1, LRRC26, ZNF599, FUT3, TTC36, ADRA1A, GSDMA, ITGA10, ZBED6, CYP2J2, BEAN1, DEFB134, PIK3IP1, CCDC177, KISS1, GLOD5, PLA2G2A, SMIM18, ENTPD8, LCN2, TIGD6, CCDC22, OAZ3, IRGM, KCNA2,
LCNL1, IL12A, GP1BB, BCO1, FNDC8, KCNK9, TCEA3, DNAH12, SFTA2, PCDHGA4, CPA2, PADI4, LGALS2, VEGFC, NPB, CCDC83, DNAAF3, SLC4A1, TPH1, NOXRED1, ACADL, PLA2G10, TLDC2, ANKRD55, ASNS,
AMN, SPON2, PRDM1, SLC22A4, CHRNA10, CFAP53, R3HDML, ANXA1, UPK2, SEZ6L, VWC2L, FGR, SPINT4, IRX4, KCNK15, C16orf54, ADAM21, P4HTM, DLST, C3orf49, SLC36A2, UNC80, COP1, PRKAR2B, VPS13C,
ARHGAP32, RARRES2, TTC1, ZMIZ2, CHD9, TMEM33, LAG3, KLHL32, SPMAP2L, KCND1, AXIN2, PEX2, IDE, PLK3, NAT1, ENPP6, DDIT4, KAT14, PANK2, SLC6A11, USH1C, CRIPTO3, SLC25A10, XKR9, DNAH5,
CYP11A1, C1QL1, FAM151B, RDH12, ELP1, FITM2, DNAH17, ISCA1, CGGBP1, PAQR5, MYG1, CGNL1, LTA4H, VPS72, ZMAT4, PARG, BRMS1, ASPHD1, CLDND2, MDP1, INTS2, SLC9A8, MYH2, TSPAN2, FOXRED1,
CLCN5, SF3A2, ATG4C, MITD1, MRTFA, ECE1, DKK3, EXOSC2, SYAP1, KIAA0825, C1orf21, GAL3ST1, GRM7, CPNE7, LRMDA, UBE2D4, VARS2, BMS1, AMACR, MAK, RIOK3, GLUL, REV3L, SEMA3C, DCP2,
ACVR2A, LONP2, ZNF358, RRP7A, SLC71A2, DPYS, SNRNP40

Decreased expression (148):
ICA1L SIT1 SPATA6L LIPT2 KLHDC8B FBXO42 ZNF501 KIAA1614 H2BC14 ZHX1 ALKBH6 BMP2 IKZF3 CFAP77 BLOC1S3 TRAF1 LOC124904542 SIAE CASR GABRG1 NEURL1 RHBG ZNF823 TMEM154 CNBD2
CC2D2B CCNB3 ZNF862 LYSMD1 TSGA10IP SLC22A14 ZBTB22 HGF CASP7 ZNF816 PDZD7 KCNJ4 PAPPA2 TMPRSS5 H2BC7 HPS6 SLC2A14 SLC8A3 C17orf107 C2CD4D TUBA8 PCDHAC1 TM4SF18 TAC1 PCDHA11
SPMIP8 IGFBP3 HPCA TBC1D10B UQCRB MRPS6 DEGS1 TMEM130 LRFN1 IQCE ZNF418 KCNMB3 ZFAT IRAG1 GPALPP1 ICMT SPRTN RAMAC UFC1 MGAT4C NOTCH2NLC HNRNPA1L3 RNPEPL1 NAALADL1 IFIT5
SBSPON ANKDD1B PTK2B CDKN3 NEK5 GRIK1 CHCHD2 INTS3 CASP6 JPT1 TMEM50A PRKAA1 MEST AP3M1 ZNF718 MRPL11 RNF220 GTF3C5 MTG1 DNALI1 H2BC21 ZNF572 FNDC10 SNX18 EIF1
TIMMDC1 LRIF1 RIOX2 KCNK6 ANTXR2 COG7 NICOL1 COLQ ZNF723 THNSL1 FH EPB41L4B HYLS1 ZNF749 RPRML GNG3 FHIP2B KRT8 FER1L5 APOBEC2 RARA DSC3 MDH1 LTBP1 MVK
NPEPPS EPOR CLGN CPT1A DDX49 LRP1B SYT16 TAFA5 GPRIN2 PKD2 THAP11 TMEM9B MAPK1IP1L P4HA3 HERC6 WDR47 CEP170B ORAI3 PSMB5 H2AX TBC1D24 SYNGR3 TSC2

Set: ATP2C1
ATPase, Ca++ transporting, type 2C, member 1. The protein encoded by this gene belongs to the family of P-type cation transport ATPases. This magnesium-dependent enzyme catalyzes the hydrolysis of ATP coupled with the transport of calcium ions. Defects in this gene cause Hailey-Hailey disease, an autosomal dominant disorder. Alternatively spliced transcript variants encoding different isoforms have been identified. [provided by RefSeq, Aug 2011] (NCBI Entrez Gene Database, 27032)
